Set: CPC009 HCC515 6H-BRD-K52321331-10.0
Species: Homo sapiens
Database: Enrichr library LINCS L1000 Chem Pert
Set type: genes differentially expressed after treatment with a drug or compound
Resource: https://clue.io/

Up-regulated or higher (86):
IFT122 EZH2 APC2 PSMB8 HSP90B1 PTK2B HSPH1 ATP1A1 CYP4A11 AKR1B1 CCKBR CDC40 PSORS1C2 CAPRIN1 SYNGR3 NOSIP PLS1 KCNJ12 ERAL1 ZC3H7B DMWD AASS DICER1 ARID5B TCP11L1
HLA-DRA STIMATE SIRT3 CCDC144A HOMER2 FAIM ATP6V0E1 AGO2 ATXN7L1 PHGDH CLEC4M CCR9 PAGR1 DHRS7 CORO1A NKAPD1 ANXA11 GRN IGHM KLHL21 BIRC2 ITGB3BP SORBS3 ACVR1 EPOR
NREP C19orf53 BRAP PPP1R17 TLCD3A ZNF586 AKT1 BICD2 EIF4E AKR1C3 ANXA4 ADH5 CYLD GHR DLEC1 CLDN7 GTF2H3 IGFBP1 ZNF287 ADCY2 NOTCH1 MELK GADD45B RHOV CLN8
COLGALT2 ACO2 CYP2E1 ARHGAP19 ALDH18A1 FLJ42627 ATXN10 ABCA4 BSPRY ARHGAP22 AQP1

Down-regulated or lower (30):
ACOX1, AK2, APOOL, ATP6V0A1, CACNA1I, CDC14B, CHIC2, CLN5, COX7A2, COX7B, CXCR5, EID1, ELK4, FBLN2, GP9, GRM4, HNRNPH2, IMPDH1, KCNA2, KRT5, L1CAM, OXCT1, RBPMS, TMEM97, ZNF821,
ZNF862, ZSCAN18, ZSCAN2, ZSCAN5A, ZSWIM1
